Organism: Homo sapiens
Source: Harmonizome dataset Tahoe Therapeutics Tahoe 100M Perturbation Atlas
Set type: drug perturbation
Association: gene-drug perturbation associations by differential expression of gene following drug perturbation
Measurement: gene expression by RNA-seq

Increased expression (100):
- NLGN1 (neuroligin 1)
- HMGA2 (high mobility group AT-hook 2)
- YAP1 (Yes1 associated transcriptional regulator)
- HSP90AB1 (heat shock protein 90 alpha family class B member 1)
- RRM2 (ribonucleotide reductase regulatory subunit M2)
- HSP90AA1 (heat shock protein 90 alpha family class A member 1)
- NHSL1 (NHS like 1)
- PITPNC1 (phosphatidylinositol transfer protein cytoplasmic 1)
- EGR1 (early growth response 1)
- ROBO2 (roundabout guidance receptor 2)
- ITGB1 (integrin subunit beta 1)
- SCD (stearoyl-CoA desaturase)
- INTS6 (integrator complex subunit 6)
- ASPH (aspartate beta-hydroxylase)
- WWOX (WW domain containing oxidoreductase)
- JMJD1C (jumonji domain containing 1C)
- SEMA3C (semaphorin 3C)
- TPM3 (tropomyosin 3)
- LRMDA (leucine rich melanocyte differentiation associated)
- PCDH9 (protocadherin 9)
- HNRNPA1 (heterogeneous nuclear ribonucleoprotein A1)
- PDGFC (platelet derived growth factor C)
- EPHA5 (EPH receptor A5)
- IMMP2L (inner mitochondrial membrane peptidase subunit 2)
- CDH12 (cadherin 12)
- DENND5A (DENN domain containing 5A)
- ANKS1B (ankyrin repeat and sterile alpha motif domain containing 1B)
- NEGR1 (neuronal growth regulator 1)
- RTN4 (reticulon 4)
- WDPCP (WD repeat containing planar cell polarity effector)
- PMEPA1 (prostate transmembrane protein, androgen induced 1)
- HIVEP2 (HIVEP zinc finger 2)
- PDE4D (phosphodiesterase 4D)
- PCBP2 (poly(rC) binding protein 2)
- POLA1 (DNA polymerase alpha 1, catalytic subunit)
- HSPA9 (heat shock protein family A (Hsp70) member 9)
- POTEF (POTE ankyrin domain family member F)
- PRH1 (proline rich protein HaeIII subfamily 1)
- RPS12 (ribosomal protein S12)
- ERC1 (ELKS/RAB6-interacting/CAST family member 1)
- VMP1 (vacuole membrane protein 1)
- RPL3 (ribosomal protein L3)
- HSPA8 (heat shock protein family A (Hsp70) member 8)
- ATP11A (ATPase phospholipid transporting 11A)
- ZSWIM6 (zinc finger SWIM-type containing 6)
- P4HB (prolyl 4-hydroxylase subunit beta)
- CCN2 (cellular communication network factor 2)
- DIP2B (DIP2 acetate--CoA ligase B (putative))
- MCL1 (MCL1 apoptosis regulator, BCL2 family member)
- MSRB3 (methionine sulfoxide reductase B3)
- SFPQ (splicing factor proline and glutamine rich)
- SEMA3A (semaphorin 3A)
- LPP (LIM domain containing preferred translocation partner in lipoma)
- RCOR1 (REST corepressor 1)
- CALR (calreticulin)
- KCMF1 (potassium channel modulatory factor 1)
- ARID1B (AT-rich interaction domain 1B)
- BRD2 (bromodomain containing 2)
- ANK2 (ankyrin 2)
- TBL1XR1 (TBL1X/Y related 1)
- NCOR2 (nuclear receptor corepressor 2)
- PRELID2 (PRELI domain containing 2)
- EPHA6 (EPH receptor A6)
- HNRNPA2B1 (heterogeneous nuclear ribonucleoprotein A2/B1)
- PIK3R3 (phosphoinositide-3-kinase regulatory subunit 3)
- TMEM41B (transmembrane protein 41B)
- L3MBTL4 (L3MBTL histone methyl-lysine binding protein 4)
- ASXL2 (ASXL transcriptional regulator 2)
- RAB7A (RAB7A, member RAS oncogene family)
- TNRC18 (trinucleotide repeat containing 18)
- TIMP2 (TIMP metallopeptidase inhibitor 2)
- DIAPH3 (diaphanous related formin 3)
- HUWE1 (HECT, UBA and WWE domain containing E3 ubiquitin protein ligase 1)
- SERTAD2 (SERTA domain containing 2)
- ARRDC3 (arrestin domain containing 3)
- DCAF8 (DDB1 and CUL4 associated factor 8)
- FADS2 (fatty acid desaturase 2)
- DCBLD2 (discoidin, CUB and LCCL domain containing 2)
- PARD3B (par-3 family cell polarity regulator beta)
- NUMA1 (nuclear mitotic apparatus protein 1)
- APLP2 (amyloid beta precursor like protein 2)
- SERPINB2 (serpin family B member 2)
- FNDC3B (fibronectin type III domain containing 3B)
- SMC4 (structural maintenance of chromosomes 4)
- RFFL (ring finger and FYVE like domain containing E3 ubiquitin protein ligase)
- SRRM2 (serine/arginine repetitive matrix 2)
- RPTOR (regulatory associated protein of MTOR complex 1)
- AGAP1 (ArfGAP with GTPase domain, ankyrin repeat and PH domain 1)
- CLDND1 (claudin domain containing 1)
- FLNA (filamin A)
- PDK4 (pyruvate dehydrogenase kinase 4)
- SND1 (staphylococcal nuclease and tudor domain containing 1)
- SMC1A (structural maintenance of chromosomes 1A)
- CPOX (coproporphyrinogen oxidase)
- DLGAP1 (DLG associated protein 1)
- TRA2B (transformer 2 beta homolog)
- PRKCE (protein kinase C epsilon)
- PLEC (plectin)
- FAT1 (FAT atypical cadherin 1)
- ERO1A (endoplasmic reticulum oxidoreductase 1 alpha)

Decreased expression (100):
- GAPDH (glyceraldehyde-3-phosphate dehydrogenase)
- MMP12 (matrix metallopeptidase 12)
- CELF2 (CUGBP Elav-like family member 2)
- CLDN1 (claudin 1)
- ERBB4 (erb-b2 receptor tyrosine kinase 4)
- VIM (vimentin)
- MYL12B (myosin light chain 12B)
- AHNAK (AHNAK nucleoprotein)
- ALDH1A1 (aldehyde dehydrogenase 1 family member A1)
- LMO7 (LIM domain 7)
- HSPA5 (heat shock protein family A (Hsp70) member 5)
- H1-0 (H1.0 linker histone)
- MDM2 (MDM2 proto-oncogene)
- SLC38A2 (solute carrier family 38 member 2)
- SMURF2 (SMAD specific E3 ubiquitin protein ligase 2)
- SNCA (synuclein alpha)
- IFIH1 (interferon induced with helicase C domain 1)
- RASAL2 (RAS protein activator like 2)
- TMSB10 (thymosin beta 10)
- RAD21 (RAD21 cohesin complex component)
- MYL12A (myosin light chain 12A)
- TMEM123 (transmembrane protein 123)
- ANKRD28 (ankyrin repeat domain 28)
- BIRC6 (baculoviral IAP repeat containing 6)
- ADGRG6 (adhesion G protein-coupled receptor G6)
- CALM2 (calmodulin 2)
- ANXA1 (annexin A1)
- KDM3A (lysine demethylase 3A)
- NPM1 (nucleophosmin 1)
- DST (dystonin)
- STARD4 (StAR related lipid transfer domain containing 4)
- PTMA (prothymosin alpha)
- PABPC1 (poly(A) binding protein cytoplasmic 1)
- ARL6IP1 (ARL6 interacting reticulophagy regulator 1)
- KIF5B (kinesin family member 5B)
- PGK1 (phosphoglycerate kinase 1)
- NAP1L1 (nucleosome assembly protein 1 like 1)
- CARD16 (caspase recruitment domain family member 16)
- THOC2 (THO complex subunit 2)
- ZBTB20 (zinc finger and BTB domain containing 20)
- NEK7 (NIMA related kinase 7)
- TMEM131 (transmembrane protein 131)
- ECT2 (epithelial cell transforming 2)
- LARS1 (leucyl-tRNA synthetase 1)
- EIF4A2 (eukaryotic translation initiation factor 4A2)
- ATP5F1B (ATP synthase F1 subunit beta)
- CRIM1 (cysteine rich transmembrane BMP regulator 1)
- LARP1 (La ribonucleoprotein 1, translational regulator)
- NIPSNAP2 (nipsnap homolog 2)
- DPYD (dihydropyrimidine dehydrogenase)
- DLC1 (DLC1 Rho GTPase activating protein)
- EPRS1 (glutamyl-prolyl-tRNA synthetase 1)
- XPO1 (exportin 1)
- SLC25A36 (solute carrier family 25 member 36)
- NCOR1 (nuclear receptor corepressor 1)
- U2SURP (U2 snRNP associated SURP domain containing)
- RSL1D1 (ribosomal L1 domain containing 1)
- SBNO1 (strawberry notch homolog 1)
- RPL12 (ribosomal protein L12)
- WSB1 (WD repeat and SOCS box containing 1)
- SBF2 (SET binding factor 2)
- TAF1D (TATA-box binding protein associated factor, RNA polymerase I subunit D)
- NF1 (neurofibromin 1)
- RAP1GDS1 (Rap1 GTPase-GDP dissociation stimulator 1)
- PCNP (PEST proteolytic signal containing nuclear protein)
- LMAN1 (lectin, mannose binding 1)
- RPS16 (ribosomal protein S16)
- ELF2 (E74 like ETS transcription factor 2)
- WDR43 (WD repeat domain 43)
- ZNF292 (zinc finger protein 292)
- CSE1L (chromosome segregation 1 like)
- YBX3 (Y-box binding protein 3)
- EIF2AK1 (eukaryotic translation initiation factor 2 alpha kinase 1)
- OXR1 (oxidation resistance 1)
- NEBL (nebulette)
- PLK2 (polo like kinase 2)
- SPAG9 (sperm associated antigen 9)
- NUCKS1 (nuclear casein kinase and cyclin dependent kinase substrate 1)
- MAP4 (microtubule associated protein 4)
- NKTR (natural killer cell triggering receptor)
- GARS1 (glycyl-tRNA synthetase 1)
- CCT4 (chaperonin containing TCP1 subunit 4)
- SRGAP1 (SLIT-ROBO Rho GTPase activating protein 1)
- NR5A2 (nuclear receptor subfamily 5 group A member 2)
- ZNF217 (zinc finger protein 217)
- ERRFI1 (ERBB receptor feedback inhibitor 1)
- MARCHF6 (membrane associated ring-CH-type finger 6)
- RBM27 (RNA binding motif protein 27)
- YES1 (YES proto-oncogene 1, Src family tyrosine kinase)
- RPS24 (ribosomal protein S24)
- RPL19 (ribosomal protein L19)
- MAP1B (microtubule associated protein 1B)
- WASF2 (WASP family member 2)
- TSPAN5 (tetraspanin 5)
- TEAD1 (TEA domain transcription factor 1)
- CCT5 (chaperonin containing TCP1 subunit 5)
- PRKDC (protein kinase, DNA-activated, catalytic subunit)
- CAVIN1 (caveolae associated protein 1)
- HNRNPK (heterogeneous nuclear ribonucleoprotein K)
- DHX36 (DEAH-box helicase 36)

Gene list: Abiraterone acetate_A-427
Abiraterone acetate perturbation in A-427 cell line (Tahoe Therapeutics)
